Gene list: Genes Up-Regulated In Expression In Forebrain Of 4 Wk SCA1 Spinocerebellar Ataxia 1 Mice GSE2867
Species: Mus musculus
Database: Enrichr library HDSigDB Mouse 2021
Study: GSE2867
Set type: gene signatures collected for Huntington's disease research
Resource: https://www.hdinhd.org/

Genes (137):
Acsl4, Actb, Ahnak, Aif1l, Aldh2, Ankrd61, Ar, Aspm, Atn1, Bhlha15, Brs3, Btc, Capn6, Capn8, Cbx1, Ccdc34, Ccl8, Ccr2, Cd96, Cdk6, Cldn4, Cldn8, Col4a3, Coro1c, Cpb1,
Creb1, Crp, Csn1s1, Csn3, Cxcr2, Cxcr6, Dmtf1, Drd2, Duoxa1, Dusp13, Elavl2, Eps8l2, Eral1, Ercc6l, Esr1, Fanci, Fbn1, Fignl1, Fmo2, Foxn1, Gabbr1, Gcm2, Gcnt2, Gm2a, Gm5414,
Gna14, Grsf1, Gstm5, Hcar2, Hesx1, Hpgd, Hrg, Htra3, Ifna14, Igkc, Il20, Il36b, Irx5, Klb, Klrk1, Krtap5-24, Lasp1, Lce1g, Lhx3, Lta4h, Mc2r, Mcm10, Mis18bp1, Mllt6, Mrpl42,
Ms4a1, Mtch2, Muc20, Mybl2, Ncam1, Ndn, Nfya, Nr2c2, Paxbp1, Pip, Pkhd1l1, Pla2g2d, Plod2, Polr2a, Ppp1r3a, Ppp2r1a, Prss3l, Rad51b, Rem2, Rnf114, Rnf17, Rptn, Samhd1, Scara5, Sell,
Selp, Serpinb11, Slc12a1, Slc17a3, Slc23a1, Slc25a17, Slc25a2, Slc27a5, Slc66a2, Slc6a4, Slc8a1, Smarcd1, Spock1, Srrm2, Ssr1, Styxl1, Syp, Syt11, Taar1, Tagln2, Tas1r1, Tdo2, Tmem43, Tmem59, Tnrc6a,
Tspan8, Tuba1a, Tuba1b, Tuba1c, Tyr, Ube2m, Wnt1, Wnt2b, Xpnpep2, Zbp1, Zfhx3, Zg16
